Gene list: CRCGN010_HEPG2_24H:N19
Species: Homo sapiens
Database: Harmonizome dataset Carcinogenome Chemical Perturbation Carcinogenicity Signatures
Description: 5,7-dichloro-4-(4-fluorophenoxy)quinoline 21.42 um perturbation at 24 h in HEPG2 (Carcinogenome)
Set type: small molecule perturbation
Association: gene-small molecule perturbation associations by differential expression of gene following small molecule perturbation
Measurement: gene expression by L1000 assay

Increased expression (72):
INPP1 CNPY3 CCL2 TIMP2 SQOR ADGRE5 TXNRD1 CTSL NUCB2 TOMM34 C2CD2 MVP SQSTM1 JADE2 UGDH PPP1R13B CCDC92 RFNG STX1A POLD4 FOSL1 INPP4B CDC45 CHN1 RALB
IL4R GLRX KIFBP DUSP3 TRIB1 ABHD6 EGR1 NANOS3 ITGB5 CLPX DYNC1H1 CDPF1 BPHL DUSP6 IER3 HIF1A BIRC2 CDC42BPB SPON2 CFLAR DFFA GRB10 PHC2 RXYLT1 VGLL4
EIF6 DYRK3 LCN2 HSPBAP1 IER2 KRT23 ZFP36 PHKA1 S100A13 ABCC10 MTHFD2 VAT1 CEP170 MMP24-AS1-EDEM2 DIP2A FAT1 ACOT9 MFSD1 DSG2 ABCC4 CRYZ ARFGAP3

Decreased expression (87):
- ISOC1 (isochorismatase domain containing 1)
- LSM6 (LSM6 homolog, U6 small nuclear RNA and mRNA degradation associated)
- GNAS (GNAS complex locus)
- LDHD (lactate dehydrogenase D)
- CDC20 (cell division cycle 20)
- IARS2 (isoleucyl-tRNA synthetase 2, mitochondrial)
- PSRC1 (proline and serine rich coiled-coil 1)
- PLK1 (polo like kinase 1)
- NFKBIA (NFKB inhibitor alpha)
- CASP7 (caspase 7)
- HMGCR (3-hydroxy-3-methylglutaryl-CoA reductase)
- CCNB2 (cyclin B2)
- CDK1 (cyclin dependent kinase 1)
- PLEKHJ1 (pleckstrin homology domain containing J1)
- PKIG (cAMP-dependent protein kinase inhibitor gamma)
- ZDHHC6 (zDHHC palmitoyltransferase 6)
- CCNA2 (cyclin A2)
- MYBL2 (MYB proto-oncogene like 2)
- MYL9 (myosin light chain 9)
- IDH1 (isocitrate dehydrogenase (NADP(+)) 1)
- CCNB1 (cyclin B1)
- POLR2I (RNA polymerase II subunit I)
- HMGCS1 (3-hydroxy-3-methylglutaryl-CoA synthase 1)
- TOP2A (DNA topoisomerase II alpha)
- FAIM (Fas apoptotic inhibitory molecule)
- MELK (maternal embryonic leucine zipper kinase)
- PGM1 (phosphoglucomutase 1)
- TCTN1 (tectonic family member 1)
- POLR1A (RNA polymerase I subunit A)
- SUV39H1 (SUV39H1 histone lysine methyltransferase)
- ERBB2 (erb-b2 receptor tyrosine kinase 2)
- SOAT2 (sterol O-acyltransferase 2)
- NCAPH (non-SMC condensin I complex subunit H)
- PEG10 (paternally expressed 10)
- DAG1 (dystroglycan 1)
- BIRC5 (baculoviral IAP repeat containing 5)
- FGFR4 (fibroblast growth factor receptor 4)
- POLE2 (DNA polymerase epsilon 2, accessory subunit)
- YKT6 (YKT6 vesicular SNARE protein)
- AURKB (aurora kinase B)
- CHMP4B (charged multivesicular body protein 4B)
- HADH (hydroxyacyl-CoA dehydrogenase)
- STMN1 (stathmin 1)
- GSTM2 (glutathione S-transferase mu 2)
- KLHDC2 (kelch domain containing 2)
- DDX3Y (DEAD-box helicase 3 Y-linked)
- CDO1 (cysteine dioxygenase type 1)
- CDC25B (cell division cycle 25B)
- GPR6 (G protein-coupled receptor 6)
- KRT36 (keratin 36)
- CRELD2 (CRELD disulfide isomerase 2)
- YBX2 (Y-box binding protein 2)
- MIS18A (MIS18 kinetochore protein A)
- NCAPD2 (non-SMC condensin I complex subunit D2)
- FABP7 (fatty acid binding protein 7)
- TSEN2 (tRNA splicing endonuclease subunit 2)
- ADI1 (acireductone dioxygenase 1)
- ALDOC (aldolase, fructose-bisphosphate C)
- TMEM97 (transmembrane protein 97)
- LRIG1 (leucine rich repeats and immunoglobulin like domains 1)
- MTMR10 (myotubularin related protein 10)
- IL12A (interleukin 12A)
- KIFC1 (kinesin family member C1)
- NR2E1 (nuclear receptor subfamily 2 group E member 1)
- SRI (sorcin)
- SCRG1 (stimulator of chondrogenesis 1)
- CCNF (cyclin F)
- LSM3 (LSM3 homolog, U6 small nuclear RNA and mRNA degradation associated)
- HMG20B (high mobility group 20B)
- SLC25A10 (solute carrier family 25 member 10)
- TDRD1 (tudor domain containing 1)
- SS18L2 (SS18 like 2)
- RAPGEF1 (Rap guanine nucleotide exchange factor 1)
- PAK4 (p21 (RAC1) activated kinase 4)
- NCAPG2 (non-SMC condensin II complex subunit G2)
- CKB (creatine kinase B)
- HMGN2 (high mobility group nucleosomal binding domain 2)
- CASP3 (caspase 3)
- STK26 (serine/threonine kinase 26)
- FDFT1 (farnesyl-diphosphate farnesyltransferase 1)
- GFM1 (G elongation factor mitochondrial 1)
- LBR (lamin B receptor)
- ATP8B3 (ATPase phospholipid transporting 8B3)
- BUB1B (BUB1 mitotic checkpoint serine/threonine kinase B)
- CD200R1 (CD200 receptor 1)
- CLCN2 (chloride voltage-gated channel 2)
- USP14 (ubiquitin specific peptidase 14)
